Set: CRCGN014_HEPG2_3H:O01
Species: Homo sapiens
Database: Harmonizome dataset Carcinogenome Chemical Perturbation Carcinogenicity Signatures
Description: TCDD-dioxin 0.05 um perturbation at 3 h in HEPG2 (Carcinogenome)
Set type: small molecule perturbation
Association: gene-small molecule perturbation associations by differential expression of gene following small molecule perturbation
Measurement: gene expression by L1000 assay

Increased expression (132):
CCDC92, PPARG, RELB, KCNK1, MLLT11, TIAM1, JADE2, AMDHD2, ADGRE5, P4HTM, CLPX, SHB, SUV39H1, TGFB3, INPP4B, CIAO3, RAB11FIP2, RRAGA, DNAJB2, FZD7, ETS1, CRTAP, PMM2, GPATCH8, DIPK1A,
CXCL2, TIMM22, CBR3, PTGS2, IKZF1, ADRB2, CHMP6, LOC122526780, PRDM5, ABCC5, NFIL3, LPAR2, SV2B, MEST, RCVRN, NENF, CYTH1, SFTPB, SIRT3, MED22, RPL39L, CPSF4, SMG9, TBC1D10C, HROB,
SYNGAP1, ZIC3, HERC6, PMAIP1, NINL, FZD1, ZNF589, PLCG1, ERCC4, PAX9, GDPD5, PFKFB1, RSF1, CASP3, PRKCD, LOC107985101, GCNT1, PACSIN3, DDX23, TATDN2, DDX42, HPSE2, MAP3K6, CDC25B, BCL2L14,
RFNG, CD151, OR1G1, OR2S2, CTSL, LAIR2, IDE, PTH2R, SH3PXD2A, CHRDL1, STAP2, RORB, NT5DC2, ANKRD34C, AGTR2, CHN1, NR1H2, PIP4K2B, KCNE2, SMG6, CIDEC, SUCLA2, TARBP2, ADAM20, KCTD7,
PGM5, RBMS3, GABRA1, MYLK, PAX7, PGC, TAAR2, CD70, GNG13, CHRM2, TEX10, HSPA1A, TRAF1, CLDN15, DHX58, CTSE, CACNG2, GATA3, POM121L2, ANO1, INF2, SFRP1, OR1D2, RAP1GAP, ITGAL,
CTNNBIP1, PCNA, UPF1, TSKU, TLE1, MCHR1, STX17

Decreased expression (89):
TSEN2, YTHDF1, ITFG1, SLC7A5, OXA1L, LOC124907782, ZNF586, ADI1, CAB39, BPHL, SPAG4, MAPK13, TRIB3, ZMIZ1, GDF15, LSM5, LAGE3, RFC2, TCTN1, RPN1, ANKRD10, FOS, ARFIP2, SCAND1, RAI14,
AKAP8, TCEAL4, UGDH, HERPUD1, EDEM1, POLH, CHEK1, FKBP14, CLTB, CIRBP, MEF2C, CCNH, RNF167, TICAM1, GOLGA8F, ATRAID, AUP1, DENND2D, TM9SF3, SUPV3L1, PHOSPHO2-KLHL23, WDR7, PPP1R14B, CNDP2, TOMM34,
PPP2R3C, IMPACT, BTBD1, VEZT, SPCS1, TOMM22, MACF1, GGCT, ACYP2, EEF1A2, HTRA1, RUVBL1, CDK9, CHORDC1, DECR1, TMEM208, PRCP, WASHC3, VAMP8, RPL26L1, EIF3CL, FTO, RBM15, NUBPL, GEMIN6,
DNAJC15, DUSP6, PLSCR4, SSR1, SARAF, MAPK12, NDUFB4, ILKAP, ZBTB10, LEMD3, LSM2, PTPRK, GOLT1B, SEC61G
